Organism: Homo sapiens
Source: Harmonizome dataset Tahoe Therapeutics Tahoe 100M Perturbation Atlas
Set type: drug perturbation
Association: gene-drug perturbation associations by differential expression of gene following drug perturbation
Measurement: gene expression by RNA-seq

Increased expression (100):
- VIM (vimentin)
- HSP90AB1 (heat shock protein 90 alpha family class B member 1)
- HIVEP3 (HIVEP zinc finger 3)
- PCDH7 (protocadherin 7)
- ATP2B4 (ATPase plasma membrane Ca2+ transporting 4)
- SAMD4A (sterile alpha motif domain containing 4A)
- DOCK4 (dedicator of cytokinesis 4)
- RPS12 (ribosomal protein S12)
- AKAP9 (A-kinase anchoring protein 9)
- MBNL1 (muscleblind like splicing regulator 1)
- EYA1 (EYA transcriptional coactivator and phosphatase 1)
- NPAS2 (neuronal PAS domain protein 2)
- PRELID2 (PRELI domain containing 2)
- ATXN1 (ataxin 1)
- STAMBPL1 (STAM binding protein like 1)
- UTRN (utrophin)
- IGF2BP3 (insulin like growth factor 2 mRNA binding protein 3)
- GPC6 (glypican 6)
- TBC1D5 (TBC1 domain family member 5)
- MIDEAS (mitotic deacetylase associated SANT domain protein)
- HSP90AA1 (heat shock protein 90 alpha family class A member 1)
- KDM4C (lysine demethylase 4C)
- NBAS (NBAS subunit of NRZ tethering complex)
- GRK5 (G protein-coupled receptor kinase 5)
- HELZ (helicase with zinc finger)
- SOX5 (SRY-box transcription factor 5)
- TMEM178B (transmembrane protein 178B)
- BBS9 (Bardet-Biedl syndrome 9)
- REV3L (REV3 like, DNA directed polymerase zeta catalytic subunit)
- MCTP1 (multiple C2 and transmembrane domain containing 1)
- EXOC4 (exocyst complex component 4)
- YWHAG (tyrosine 3-monooxygenase/tryptophan 5-monooxygenase activation protein gamma)
- COPA (coat protein complex I subunit alpha)
- MRPS6 (mitochondrial ribosomal protein S6)
- FBXL17 (F-box and leucine rich repeat protein 17)
- EFR3B (EFR3 homolog B)
- ASPH (aspartate beta-hydroxylase)
- NAV3 (neuron navigator 3)
- PRKD1 (protein kinase D1)
- INPP4B (inositol polyphosphate-4-phosphatase type II B)
- ENO1 (enolase 1)
- PCBP2 (poly(rC) binding protein 2)
- CHD9 (chromodomain helicase DNA binding protein 9)
- RNF145 (ring finger protein 145)
- LEF1 (lymphoid enhancer binding factor 1)
- NRG1 (neuregulin 1)
- HERC4 (HECT and RLD domain containing E3 ubiquitin protein ligase 4)
- OSBPL10 (oxysterol binding protein like 10)
- RNASEH2A (ribonuclease H2 subunit A)
- CYB5R3 (cytochrome b5 reductase 3)
- KTN1 (kinectin 1)
- AUH (AU RNA binding methylglutaconyl-CoA hydratase)
- MACROD2 (mono-ADP ribosylhydrolase 2)
- TTC3 (tetratricopeptide repeat domain 3)
- SCARB2 (scavenger receptor class B member 2)
- TBCD (tubulin folding cofactor D)
- COG5 (component of oligomeric golgi complex 5)
- DPYD (dihydropyrimidine dehydrogenase)
- RBMS3 (RNA binding motif single stranded interacting protein 3)
- ZNF462 (zinc finger protein 462)
- FLNA (filamin A)
- DOCK7 (dedicator of cytokinesis 7)
- FAM120A (family with sequence similarity 120 member A)
- WDR43 (WD repeat domain 43)
- HYOU1 (hypoxia up-regulated 1)
- LNPK (lunapark, ER junction formation factor)
- XKR6 (XK related 6)
- ITGB3BP (integrin subunit beta 3 binding protein)
- BRWD1 (bromodomain and WD repeat domain containing 1)
- COG6 (component of oligomeric golgi complex 6)
- SRRM2 (serine/arginine repetitive matrix 2)
- ETV6 (ETS variant transcription factor 6)
- TNIK (TRAF2 and NCK interacting kinase)
- SRGAP2C (SLIT-ROBO Rho GTPase activating protein 2C)
- ZNF451 (zinc finger protein 451)
- PHLPP1 (PH domain and leucine rich repeat protein phosphatase 1)
- MANBA (mannosidase beta)
- SLC2A1 (solute carrier family 2 member 1)
- IARS2 (isoleucyl-tRNA synthetase 2, mitochondrial)
- ZMAT3 (zinc finger matrin-type 3)
- TMEM14B (transmembrane protein 14B)
- RNF150 (ring finger protein 150)
- SLC4A2 (solute carrier family 4 member 2)
- VWA8 (von Willebrand factor A domain containing 8)
- SPARC (secreted protein acidic and cysteine rich)
- RNF217 (ring finger protein 217)
- RRM2B (ribonucleotide reductase regulatory TP53 inducible subunit M2B)
- BABAM2 (BRISC and BRCA1 A complex member 2)
- STAU2 (staufen double-stranded RNA binding protein 2)
- LIMA1 (LIM domain and actin binding 1)
- MYO1B (myosin IB)
- RPS17 (ribosomal protein S17)
- ROBO1 (roundabout guidance receptor 1)
- FTH1 (ferritin heavy chain 1)
- SLC5A3 (solute carrier family 5 member 3)
- PTCHD4 (patched domain containing 4)
- ANKRD36B (ankyrin repeat domain 36B)
- ITPR2 (inositol 1,4,5-trisphosphate receptor type 2)
- ST6GAL1 (ST6 beta-galactoside alpha-2,6-sialyltransferase 1)
- VEGFA (vascular endothelial growth factor A)

Decreased expression (100):
- FN1 (fibronectin 1)
- GAPDH (glyceraldehyde-3-phosphate dehydrogenase)
- SERPINE2 (serpin family E member 2)
- NAMPT (nicotinamide phosphoribosyltransferase)
- NDRG1 (N-myc downstream regulated 1)
- IFI16 (interferon gamma inducible protein 16)
- VGF (VGF nerve growth factor inducible)
- ACTG1 (actin gamma 1)
- FMN1 (formin 1)
- AKAP12 (A-kinase anchoring protein 12)
- CALU (calumenin)
- HSPA5 (heat shock protein family A (Hsp70) member 5)
- IER3 (immediate early response 3)
- A2M (alpha-2-macroglobulin)
- DCBLD2 (discoidin, CUB and LCCL domain containing 2)
- UBR5 (ubiquitin protein ligase E3 component n-recognin 5)
- LOC112694756 (uncharaterized LOC112694756)
- TNNC1 (troponin C1, slow skeletal and cardiac type)
- GDF15 (growth differentiation factor 15)
- COL19A1 (collagen type XIX alpha 1 chain)
- SCD (stearoyl-CoA desaturase)
- MAGI2 (membrane associated guanylate kinase, WW and PDZ domain containing 2)
- PRKRIP1 (PRKR interacting protein 1)
- NPC1 (NPC intracellular cholesterol transporter 1)
- PABPC1 (poly(A) binding protein cytoplasmic 1)
- POLR2A (RNA polymerase II subunit A)
- ICAM1 (intercellular adhesion molecule 1)
- MTPN (myotrophin)
- MDM2 (MDM2 proto-oncogene)
- UBC (ubiquitin C)
- TIMP3 (TIMP metallopeptidase inhibitor 3)
- TM4SF1 (transmembrane 4 L six family member 1)
- BRAF (B-Raf proto-oncogene, serine/threonine kinase)
- PTGS2 (prostaglandin-endoperoxide synthase 2)
- HLA-B (major histocompatibility complex, class I, B)
- LAMB1 (laminin subunit beta 1)
- IFRD1 (interferon related developmental regulator 1)
- SFTPA2 (surfactant protein A2)
- HIF1A (hypoxia inducible factor 1 subunit alpha)
- IMMP2L (inner mitochondrial membrane peptidase subunit 2)
- PGK1 (phosphoglycerate kinase 1)
- PTPRM (protein tyrosine phosphatase receptor type M)
- HSP90B1 (heat shock protein 90 beta family member 1)
- RTN4 (reticulon 4)
- ITPR1 (inositol 1,4,5-trisphosphate receptor type 1)
- ARPC2 (actin related protein 2/3 complex subunit 2)
- IGFBP3 (insulin like growth factor binding protein 3)
- TMEM123 (transmembrane protein 123)
- NCOA7 (nuclear receptor coactivator 7)
- CANX (calnexin)
- GNAS (GNAS complex locus)
- NUCKS1 (nuclear casein kinase and cyclin dependent kinase substrate 1)
- S100A6 (S100 calcium binding protein A6)
- FRMD4A (FERM domain containing 4A)
- ADM (adrenomedullin)
- TNFRSF19 (TNF receptor superfamily member 19)
- NFKBIZ (NFKB inhibitor zeta)
- CUX1 (cut like homeobox 1)
- GOLGA4 (golgin A4)
- WSB1 (WD repeat and SOCS box containing 1)
- MT1X (metallothionein 1X)
- SEMA3A (semaphorin 3A)
- ATF6 (activating transcription factor 6)
- VMP1 (vacuole membrane protein 1)
- RBPJ (recombination signal binding protein for immunoglobulin kappa J region)
- WDR45B (WD repeat domain 45B)
- PTPN12 (protein tyrosine phosphatase non-receptor type 12)
- IFI6 (interferon alpha inducible protein 6)
- RRBP1 (ribosome binding protein 1)
- IGFBP5 (insulin like growth factor binding protein 5)
- HILPDA (hypoxia inducible lipid droplet associated)
- MITF (melanocyte inducing transcription factor)
- PACSIN2 (protein kinase C and casein kinase substrate in neurons 2)
- TMEM263 (transmembrane protein 263)
- PTMA (prothymosin alpha)
- CALD1 (caldesmon 1)
- PTTG1IP (PTTG1 interacting protein)
- RAB7A (RAB7A, member RAS oncogene family)
- PI15 (peptidase inhibitor 15)
- RPS2 (ribosomal protein S2)
- EGR1 (early growth response 1)
- IVNS1ABP (influenza virus NS1A binding protein)
- ARHGAP5 (Rho GTPase activating protein 5)
- NPR2 (natriuretic peptide receptor 2)
- MEF2A (myocyte enhancer factor 2A)
- RHEB (Ras homolog, mTORC1 binding)
- INSIG1 (insulin induced gene 1)
- STAT1 (signal transducer and activator of transcription 1)
- TAX1BP1 (Tax1 binding protein 1)
- NLGN1 (neuroligin 1)
- KDM3A (lysine demethylase 3A)
- AFF4 (ALF transcription elongation factor 4)
- BRIP1 (BRCA1 interacting DNA helicase 1)
- POM121 (POM121 transmembrane nucleoporin)
- TRIM2 (tripartite motif containing 2)
- ADNP (activity dependent neuroprotector homeobox)
- CAPZA2 (capping actin protein of muscle Z-line subunit alpha 2)
- ACTN4 (actinin alpha 4)
- SMURF1 (SMAD specific E3 ubiquitin protein ligase 1)
- CD59 (CD59 molecule (CD59 blood group))

Set: Ralimetinib dimesylate_C32
Ralimetinib dimesylate perturbation in C32 cell line (Tahoe Therapeutics)
